Gene list: SB-202190-6887
Species: Homo sapiens
Database: Harmonizome dataset CMAP Signatures of Differentially Expressed Genes for Small Molecules
Set type: small molecule perturbation
Association: gene-small molecule associations by differential expression of gene following small molecule perturbation
Measurement: gene expression by microarray

Increased expression (100):
- SLC22A14 (solute carrier family 22 member 14)
- LTB4R (leukotriene B4 receptor)
- RAB27B (RAB27B, member RAS oncogene family)
- P2RX1 (purinergic receptor P2X 1)
- ADAM22 (ADAM metallopeptidase domain 22)
- TRAF2 (TNF receptor associated factor 2)
- ATP8B1 (ATPase phospholipid transporting 8B1)
- PRKCE (protein kinase C epsilon)
- MC1R (melanocortin 1 receptor)
- CNOT8 (CCR4-NOT transcription complex subunit 8)
- SLC25A16 (solute carrier family 25 member 16)
- SIRT3 (sirtuin 3)
- RARG (retinoic acid receptor gamma)
- DCAF15 (DDB1 and CUL4 associated factor 15)
- RNF19B (ring finger protein 19B)
- OSBPL10 (oxysterol binding protein like 10)
- PLIN2 (perilipin 2)
- SLC47A1 (solute carrier family 47 member 1)
- SUZ12P1 (SUZ12 pseudogene 1)
- EFNA3 (ephrin A3)
- TP63 (tumor protein p63)
- DGKQ (diacylglycerol kinase theta)
- NAAA (N-acylethanolamine acid amidase)
- MAST2 (microtubule associated serine/threonine kinase 2)
- MRPS12 (mitochondrial ribosomal protein S12)
- HSPG2 (heparan sulfate proteoglycan 2)
- SIX1 (SIX homeobox 1)
- SLC48A1 (solute carrier family 48 member 1)
- TOP6BL (TOP6B like initiator of meiotic double strand breaks)
- TUBA3C (tubulin alpha 3c)
- MATK (megakaryocyte-associated tyrosine kinase)
- ALDH3B2 (aldehyde dehydrogenase 3 family member B2)
- IRF2BP1 (interferon regulatory factor 2 binding protein 1)
- ZNF506 (zinc finger protein 506)
- WHRN (whirlin)
- PAX5 (paired box 5)
- RAB35 (RAB35, member RAS oncogene family)
- FBLN1 (fibulin 1)
- PATZ1 (POZ/BTB and AT hook containing zinc finger 1)
- TRIM3 (tripartite motif containing 3)
- NEDD4L (NEDD4 like E3 ubiquitin protein ligase)
- NR4A1 (nuclear receptor subfamily 4 group A member 1)
- PPARA (peroxisome proliferator activated receptor alpha)
- RNASEH2B (ribonuclease H2 subunit B)
- RUFY3 (RUN and FYVE domain containing 3)
- LHX1 (LIM homeobox 1)
- ZNF79 (zinc finger protein 79)
- PARPBP (PARP1 binding protein)
- ARHGDIA (Rho GDP dissociation inhibitor alpha)
- ZFPL1 (zinc finger protein like 1)
- MAPK7 (mitogen-activated protein kinase 7)
- GRK3 (G protein-coupled receptor kinase 3)
- PIN4 (peptidylprolyl cis/trans isomerase, NIMA-interacting 4)
- CEP162 (centrosomal protein 162)
- MPPE1 (metallophosphoesterase 1)
- CADM1 (cell adhesion molecule 1)
- EPOR (erythropoietin receptor)
- PML (PML nuclear body scaffold)
- MEF2C (myocyte enhancer factor 2C)
- ROM1 (retinal outer segment membrane protein 1)
- SLC24A1 (solute carrier family 24 member 1)
- CD44 (CD44 molecule (IN blood group))
- LMF1 (lipase maturation factor 1)
- PKD1 (polycystin 1, transient receptor potential channel interacting)
- SUGP1 (SURP and G-patch domain containing 1)
- YY1 (YY1 transcription factor)
- TNFAIP2 (TNF alpha induced protein 2)
- IGFBP6 (insulin like growth factor binding protein 6)
- RPL18 (ribosomal protein L18)
- BIRC7 (baculoviral IAP repeat containing 7)
- ACADS (acyl-CoA dehydrogenase short chain)
- LYPD1 (LY6/PLAUR domain containing 1)
- H2AC14 (H2A clustered histone 14)
- MAPK11 (mitogen-activated protein kinase 11)
- TCTN2 (tectonic family member 2)
- CDC25C (cell division cycle 25C)
- FRK (fyn related Src family tyrosine kinase)
- CDK20 (cyclin dependent kinase 20)
- MAP1B (microtubule associated protein 1B)
- GAMT (guanidinoacetate N-methyltransferase)
- NKX3-1 (NK3 homeobox 1)
- TRIM2 (tripartite motif containing 2)
- PCDHB13 (protocadherin beta 13)
- SPOCK2 (SPARC (osteonectin), cwcv and kazal like domains proteoglycan 2)
- SIK2 (salt inducible kinase 2)
- SLC9D1 (solute carrier family 9 member D1)
- OGFR (opioid growth factor receptor)
- RUNDC3A (RUN domain containing 3A)
- PI4K2A (phosphatidylinositol 4-kinase type 2 alpha)
- ECE1 (endothelin converting enzyme 1)
- USP48 (ubiquitin specific peptidase 48)
- DNPH1 (2'-deoxynucleoside 5'-phosphate N-hydrolase 1)
- STARD3 (StAR related lipid transfer domain containing 3)
- LIMK1 (LIM domain kinase 1)
- EMX1 (empty spiracles homeobox 1)
- DUSP6 (dual specificity phosphatase 6)
- BICD1 (BICD cargo adaptor 1)
- CD58 (CD58 molecule)
- ZNF862 (zinc finger protein 862)
- DOCK6 (dedicator of cytokinesis 6)

Decreased expression (98):
VPS33A, GCNT1, SCUBE2, RNASEL, PIN1, BBS7, DZANK1, CLEC4E, DUSP13B, HGSNAT, NDE1, LIG4, PTPN14, PALS2, MRPL52, ZNF557, LIME1, RNF126P1, IFT140, SND1-IT1, RPRM, C19orf73, PIGQ, NUAK1, ZNF211,
RNF123, ERMAP, MTCP1, MAGEH1, NCSTN, NUDT13, DENND4A, VLDLR, RNF43, DTX2, OGFRL1, MMP15, ACAD10, PUS7L, RNF39, FMO4, ZNF516, IDI2-AS1, SULT4A1, KCNK15, NFKBIL1, PGBD5, SYCP2, EGLN3, LOC100287590,
DBF4B, OR2B6, RGS19, CRYBB2P1, RPH3AL, CLSPN, OPA3, PLA2G10, VASH2, GNAZ, ZNF571, TOGARAM1, EHMT1, H2AC16, AKR1C3, ARHGEF1, ARID3B, H1-3, ARHGEF3, TAB1, RAB33B, LINS1, GTPBP2, SLC12A5, SPACA9,
SCGB2A2, RSPH14, TRAIP, SLC25A21, SLC16A10, TXLNG, FBXO22, DGAT1, MCOLN1, ADAP2, MACROH2A2, GRTP1, CCZ1B, MRNIP, H4C4, OLFML2A, SKA1, CCDC7, ZNF747, CCDC69, LYL1, HERC6, PTK6
